# Pink1 KO mouse GSE60413 sample 2270

Organism: Mus musculus
Source: Enrichr library Gene Perturbations from GEO
Set type: genes differentially expressed after knockdown, knockout, mutation or overexpression of the named gene
Resource: http://www.ncbi.nlm.nih.gov/geo/

Up-regulated or higher (312):
Rxfp1 2810038L03Rik Pcp2 Kcnj13 Rnf125 Arg2 Nr4a1 Slc6a16 Pmaip1 D5Ertd683e Arhgap44 Sycp3 B3gnt4 Celrr Ecrg4 Gm11681 BB163080 Foxc2 H2bc18 Cbln3 B230204H03Rik GM19310 Neurod1 Npb Dyrk3
S100a8 Cplx3 Antxr2 Islr C76555 Gabra6 Serpina1c Dctd Hck Mustn1 Cfap45 C86544 Clec14a Tnfsf13 Tex12 1700080G18Rik Eaf2 BC018473 Gli1 BB070754 C79685 1700003E24Rik 9430006E15Rik C8g Ddit4
Mael Mmp8 Klf2 Tmprss11f Eif2s1 3830408C21Rik B430316J06Rik Tbx18 Fbxw23 Clic6 Vgll4 Magea5 Pla1a LOC102634076 Efemp1 D10Ertd755e AW049021 A2m Exph5 AI428898 Slc47a1 C530007A02Rik AIM1 Hcrt Tshb
Lum AI256396 Sult1a1 Fas Ctsw Glo1 Slc25a31 Anpep C3 Spink10 Icam1 Pmch Mapk8ip1 Ccn2 Zfp600 Ch25h Igha 8030474K03Rik 1200015M12Rik S100a9 Cc2d2b 9130230N09Rik Mgst2 Gstm2 Gm6297
Ldoc1 C79845 Cldn22 Bmp4 Mrgprf Tekt2 Rbpms Btla Slc13a4 Nynrin Tmem212 BC028528 Lcn2 Bdh2 Bgn Gm5600 D18ERTD232E 5730458M16Rik Zfp94 Gpsm3 Lncpint Spink12 Plin4 Lpo Srl
BB166591 Slc30a8 Itpkb Klhl6 Phyhd1 LOC100503611 Aqp1 Slc38a5 Gramd1c H2ac19 Ttr AU021128 Plekho1 Xlr4c Pla2g3 Tmtc1 Krt1 Fibin Filip1l Jchain C4bp D230021J17Rik Ifitm2 Igkv6-23 4831407H17Rik
Ube2t 1700006F04Rik Vwf 6720475J19Rik Ephb4 LOC102631739 Nfkbia Acbd7 4932433N03Rik Gabrr2 Neurog2 Caprin2 Zfp988 Plekhf1 Elac2 Ifitm3 Npm3-ps1 Crtam Serping1 Slc4a5 Prr5 Gckr Hcrtr1 C76751 Sgk1
Cbln1os Etnppl SIGLEC5 C76332 Csrnp1 Cyp4a12a Samd9l Agtr2 Rbp4 Adamtsl3 Dipk2b 2610028D06Rik Ngp A330001L22Rik Smad6 Ddx4 Cdh1 Primpol Tceal7 1700008O03Rik Cox6a2 Ifit3 Thbd Zfp85os Zgrf1
Helz2 Pepf Izumo1 Ascl3 Mrpl33 Trhr Bmx Omd E130002L11Rik Cartpt Ifitm1 Smtn Bmp6 Adam32 4930537H20Rik Ly6a Itpr3 D2Ertd210e Pi4kb Kcne2 Lgals9 2010109K09Rik Id1 Fxyd5 5430427G11Rik
Iglc2 Zfp133-ps Col6a1 AW555355 Kctd12b Apold1 A130012E19Rik Sh3gl1 Pgghg C130081A10Rik Prg4 5330403D14Rik Ogn Ccn3 1700072H12Rik Itpripl2 Sema3d 2810032G03Rik Cnmd Snord104 Serpinb6b Casp8 Cnpy1 Dse Pcolce
B930012P20Rik Tex14 D230019N24Rik 4930423K06Rik Xlr3b Inca1 Cypt3 Fam221a Olfm4 Fmod Foxa1 Hebp1 Spn-ps Cfap299 Mrgpra3 AI596198 Kcnq3 4933436E23Rik Drc1 Lyrm7 Ifit1 Pld6 Gbp2b Cnfn Zbtb16
Aire Fcgrt Gnb3 Lrg1 Sh2d6 Serpina3g Gm12992 AI849538 Rcn3 Mgp 4921515G04Rik 1500002K03Rik Slc25a24 Tcea3 Bmp7 Nts F5 Pard6b 2810454H06Rik Dusp1 9330199F22Rik Cry2 2900022M07Rik Mpp4 Rps4l
Dbp Pnma3 Haspin Spmip8 Adtrp E430024C06RIK Rad54b Fgfbp1 Igkv8-30 A530053G22Rik Gad1os Slc6a1

Down-regulated or lower (288):
E230013L22Rik, Xirp1, Gjb5, D330050G23Rik, 4933433H22Rik, 4930591A17Rik, Gstt3, Bfsp2, Gm3893, Gm5859, Slc11a1, Vmn1r29, A330043J11Rik, 6720422M22Rik, Ermardl1, Prss54, 6430553K19Rik, 1700110K17Rik, Gp5, Nkx6-1, Mnd1, Psg17, Erdr1x, D4Ertd617e, Vax2os,
Thbs3, Dync1li1, Gjd4, 4833444G19Rik, 4933402J07Rik, Vmn2r26, Gsdmc, Ddx43, Crygb, 2210409D07Rik, Clec5a, A930018O16Rik, Cyp2c37, Rtkn2, Gata5os, Mob3b, Trpd52l3, Slurp1, Guca2a, BC028471, Ccl27b, Dennd5b, Gm10857, Trim13, Nxf2,
Abca16, Rsph4a, 4930566F21Rik, Bmp8a, 4933437G19Rik, Extl1, Sox18, 4930505M18Rik, Mmp14, AU021745, Ccl27al, Ddn, 1700049J03Rik, 4930578G10Rik, Phxr1, Vmn1r148, Gm21953, 5430402P08Rik, Trim69, D330013E07Rik, Sapcd2, 5430417C01RIK, 1700045I11Rik, Fut9, Ccdc183,
Ear1, Cpa1, Phgdh, Cda, Anxa11os, AI428301, Gm11545, A930005N03Rik, C80154, Ifna11, Clta, Tal1, Ccna1, Hoxa13, Iba57, 9430091E24Rik, Exosc6, Snord116, Rcvrn, Rbks, BC025933, Prss28, Them7, Iqcf4, Plekhh1,
Stk32a, Cryba2, Fut1, Btg4, 4930413F20Rik, Entpd8, Bid, Cep83os, Otop2, Dspp, Ribc1, Rhox9, 8430431K14Rik, Srsf10, Ripk3, Gpr50, Pkd2l1, AU042950, D16Ertd6e, Ctse, 1700066J03Rik, 4930481B07Rik, Fbxl12os, Dhrsx, 4732416N19Rik,
Tspan10, Defa24, Alpi, Lrrc74b, Jkampl, 4921525D07Rik, Catspere2, Rspo4, Gm12500, Irak2, C030034I22Rik, Inhbc, Slc5a10, Clspn, Cstdc1, Gpr84, 4930588J15Rik, 4930568G15Rik, Serpina10, Rec8, 4933414I15Rik, 4931406E20Rik, Cdc42ep2, Fam236e, Wfikkn1,
Wdr62, Arhgap10, Pabpc1l, 2810430I11Rik, Gm19569, 1700109K24Rik, Cxcl13, Rbm11, H1f8, Prickle3, 4933427C19Rik, D930002L09Rik, Slc25a47, 1700012A03Rik, Gpr34, Krt33b, 2810474C18Rik, Hnf1a, Igkv6-25, Dgki, Krt36, Mid1, Igsf6, 9430082L08Rik, Or52a5,
Obscn, Psors1c2, Cped1, Cd99, Hdac8, 4922502N22Rik, Atg9b, Zfp9, Ggn, Gm19434, GM19651, Vmn1r9, Far2, Gm6756, C78282, H19, Tnfrsf17, A730062M13Rik, Ninj2, GM16707, Pink1, D1Ertd259e, D1Ertd86e, Adam12, Slc36a3,
D230038C21, Tmem275, Klf3, Lag3, 4930478L05Rik, Scn11a, Cd300lf, Slamf8, 4930592A05Rik, Fbxw27, Lhx4, D18Ertd169e, Nrip2, 1700034J04Rik, 9530020O07Rik, Itpka, Prl8a2, Cort, 4930403O15Rik, Tgm5, Mcpt-ps1, Tcap, Tmem232, C79015, Gm17227,
Krtap5-2, 2010003K10Rik, 9130015A21Rik, Cyp2a5, Tmsb15a, Gm20199, Ccdc70, Zim2, Tmem117, D10Ertd533e, Parp11, Gm20611, Gm19966, Clec7a, Hoxaas2, Nscme3l, Mup5, Tas2r105, Usp17lc, 2700068H02Rik, Zim3, 9430037G07Rik, Cripto, Itfg2, Rab39a,
Irx4, 4921515L22Rik, Dnah5, Dkk2, Fgl1, Nudt21, Insl6, Krt71, 1810009N02Rik, C87499, 2410004I01Rik, Prl4a1, Wnk4, Vsig8, Gm2090, a, 4930414N06Rik, Adamtsl2, Gamt, Spata31f1b, 1700016H13Rik, Trim59, GM19322, 4933433G19Rik, Zfat,
Anxa9, AL023051, Ropn1, Dlx4os, Bhlha9, Hmcn1, Gm16740, 4733401D01Rik, Lcn8, Ankrd55, 1810013A23Rik, Gm17762, Wnk1

Study: GSE60413
